Organism: Homo sapiens
Source: Enrichr library LINCS L1000 Chem Pert
Set type: genes differentially expressed after treatment with a drug or compound
Resource: https://clue.io/

Up-regulated or higher (28):
- LCN2 (lipocalin 2)
- AGL (amylo-alpha-1,6-glucosidase and 4-alpha-glucanotransferase)
- KRT7 (keratin 7)
- MAGEA12 (MAGE family member A12)
- SIK1 (salt inducible kinase 1)
- EFEMP1 (EGF-like fibulin extracellular matrix protein 1)
- HNRNPM (heterogeneous nuclear ribonucleoprotein M)
- TAP1 (transporter 1, ATP binding cassette subfamily B member)
- CCP110 (centriolar coiled-coil protein 110)
- HSPA1A (heat shock protein family A (Hsp70) member 1A)
- TMEM50B (transmembrane protein 50B)
- MAGEA3 (MAGE family member A3)
- MT1E (metallothionein 1E)
- SFN (stratifin)
- HBB (hemoglobin subunit beta)
- CXCL10 (C-X-C motif chemokine ligand 10)
- SLC5A3 (solute carrier family 5 member 3)
- ATP9A (ATPase phospholipid transporting 9A)
- TCIM (transcriptional and immune response regulator)
- EGR1 (early growth response 1)
- CYP4B1 (cytochrome P450 family 4 subfamily B member 1)
- EPCAM (epithelial cell adhesion molecule)
- IGKC (immunoglobulin kappa constant)
- AIM2 (absent in melanoma 2)
- MAOB (monoamine oxidase B)
- ADH1B (alcohol dehydrogenase 1B (class I), beta polypeptide)
- OAT (ornithine aminotransferase)
- MAGEA6 (MAGE family member A6)

Down-regulated or lower (35):
ABCC3, AKR1B10, AP2S1, ATP6V1D, AUTS2, CA12, CAPNS1, CXCL12, ECM1, ESR1, GNA15, GRB14, HDDC2, HOPX, IGFBP2, IGFBP4, IGFBP5, LDB2, LST1, OPN3, PLAGL1, POLR2I, PRSS2, PTP4A3, RAMP1,
RASSF2, RGS4, RGS5, SLC2A1, SSBP2, TGFB1, TGFBI, THY1, TRAF5, UCHL1

Set: LJP005 PC3 24H-foretinib-0.12
